Organism: Homo sapiens
Source: Harmonizome dataset LINCS L1000 CMAP Chemical Perturbation Consensus Signatures
Set type: small molecule perturbation
Association: gene-small molecule associations by differential expression of gene following small molecule perturbation
Measurement: gene expression by L1000 assay

Increased expression (218):
SERTAD3, PPP4C, SLC16A6, H2AC13, STK16, RAC3, H2AC14, ZNF428, FBXO2, TOLLIP, CYBA, PEX5, GPX1, BCAS4, ART1, ELMO3, GBX2, GSN, DCAKD, ZDHHC24, PRDM16, NFKBIA, FUZ, NUTF2, UBE2M,
MGP, THRAP3, PEX16, ARHGDIG, RELB, ASB6, DLX6, RPL36AL, PRR34, PLA2G10, FOXP3, RPL35, RRP9, MXD4, HS1BP3, KCNH4, HRAS, CRLF1, ARF5, TINAGL1, NSMF, CHRNA9, SERPINA3, S100A14, CREB3,
DUSP10, MRPL23, ACSM1, LYPD3, CALHM2, LMX1B, GPR31, SNN, SDC4, DPM2, FMO5, ID3, MSX1, FBXO40, SLC35H1, CAMK1, FGF17, SPHK1, AMOT, MTA2, DEFA6, GFER, CD180, FTL, LSM12,
COX5B, S100P, SNTA1, CYP1A1, PYY, ZNF787, ABCB8, CST6, ATP7A, SERHL2, BARX2, MT1E, SSUH2, ASB13, BCL7C, GATB, CISH, SIX1, HNRNPL, GPR37L1, PRRG2, PIERCE1, PYCARD, BAG1, UBA52,
KCNG1, VASP, TMEM160, TNNI1, SLC7A10, ETHE1, GPR68, ZMAT4, CCL24, SLN, STX10, TRAPPC2L, ZNF593, GPX4, PSD4, SLC1A2, MAP4K2, CALCRL, MARK2, PMVK, APOE, PHKG1, SCNN1D, P2RX5, PXMP2,
DGKQ, GZMM, PSCA, PRSS53, NPM3, EPAS1, FZD8, DDA1, LGALS1, AMDHD2, ADRA2B, METRN, CD79B, ESPN, DLX2, SAT1, DHRS12, RALY, HEY1, GADD45GIP1, RRAS, PJA1, CHI3L2, HEYL, SIX3,
CDKAL1, SPPL2B, LAMTOR2, TEF, LCN1, PRDM9, ATF6B, NT5C, ZNHIT1, INO80B, GEMIN7, BICDL1, CLDN18, MYCNOS, MREG, VWA7, FOXL1, ARRB1, RAB5C, MYBPC1, OR1A1, EPHB6, ZNF576, AGPAT2, DNAJC7,
DDX49, EIF5A, CDKN2B, NFKBIE, ZNF771, MAD1L1, SGCA, SUGCT, KCNIP2, ZPR1, RFX2, ARPC4, PDCD6, WNT16, CUEDC2, AKR7A3, C2CD2, TM6SF1, SCTR, YAF2, NEURL1, ID1, SPACA9, KRT75, FKBP1B,
MDFI, COPS8, ACAT1, ASMTL-AS1, FOXC2, GKN1, GHRHR, GHRH, CIB1, SCAND2P, NUDT18, PDCD1, FARSA, MPDU1, ARHGEF5, TMEM209, CIAO1, CCDC92

Decreased expression (275):
PHKB, SRSF11, SF3A1, OTUD4, MAP3K4, GSPT2, FAM20B, USP32P2, EHHADH, LTN1, EFCAB14, MYO9A, DPYSL3, TPR, BTN3A3, CDYL, PPWD1, BCHE, KRIT1, MCM3, VPS54, VPS13C, AUTS2, USP1, MAPK1IP1L,
ENGASE, BTN3A2, PRC1, TUG1, RTF1, DMXL1, TTI1, DMXL2, SMC4, AGGF1, TMEM109, YTHDC2, CTPS1, PRRC2C, BUB1B, DPP8, KCNMB2, LIMK2, MYO5C, SATB1, BRD8, UQCRB, VPS39, CLPX, NEMF,
CEP68, DPEP1, CEP192, GOSR1, UBE3A, FAM111A, TGOLN2, NCAPG2, RNF111, KAT6B, PNISR, RASA1, ZNF813, SETD1B, HERC1, MAN1A2, IMMT, SRPK1, YY1AP1, PAPOLA, BAZ2B, RAD21, EPS15, DHX15, RAD54B,
CKAP5, MAP2K4, PLCB4, MSH6, DEK, CSDE1, SLCO5A1, KIF2A, MORF4L1, NLGN4X, RBPJ, ZZZ3, INTS8, PGM3, LONP2, ECT2, UPK3B, SYNE2, BCLAF1, VAV3, ZBTB3, SRSF4, SPG11, CILK1, FAM50B,
RAPGEF2, GPSM2, DDX46, TNFSF13B, NANOG, PTPN4, USP53, NSUN5P1, MLLT3, C2orf68, PLA2G12A, ARGLU1, UBR2, NUP50, MTMR9, MINK1, CEP350, PHIP, ZNF302, CENPF, MMP16, XPO1, PLA2R1, ANGEL1, WDR26,
USP48, RNF144A, KNTC1, CADPS2, ASPM, NUP153, PAIP2B, DST, CLDN1, SYNRG, MAP4K5, TBC1D4, ALDH9A1, MORC2, SART3, STIL, MNS1, SLTM, BCL2L14, UBE2J1, SLITRK3, SECISBP2L, CHTOP, MEIS2, CERK,
STX16, SACM1L, ZC3H11A, IFFO1, PLCL2, ABCC10, TOP2A, GRIN2B, BPTF, NHLRC2, N4BP1, APOOL, MED14, CLCC1, WT1, KLK11, LRCH3, S100PBP, BTN2A1, IBTK, PPIP5K2, TEX2, RPS24, HSD17B4, ZBTB40,
FANCI, SLC13A3, USP33, TLN2, MIA3, EDRF1, ACSL6, MACIR, ZNF318, PKD2, STXBP3, TRIM58, ATP11B, ATP10B, AKAP8, RYR2, TRAPPC11, FEN1, CYP39A1, RBM23, RAB11FIP2, SLC35E2B, RRM2, PLAAT1, SMARCA2,
UPF3B, USP22, DCP2, ATMIN, SHCBP1, ADD2, USP12P1, PRPSAP2, LINC00667, NASP, MEPE, SMC1A, AOC3, AP5M1, PTDSS1, CEP63, MTR, TP53BP1, PBLD, PDGFRA, SNX1, SLC22A3, BAG5, KIF11, OFD1,
SKIC3, SEMA3A, MLXIP, SLCO1B3, BTN3A1, BUB3, KCTD3, NPHP4, DDX42, DROSHA, MOB1A, ERGIC2, PBX1, GOLGA8A, USP25, USP6NL, PAN2, CMTR1, TRIT1, NDC80, TNS1, FSCN1, MSL1, FAM131B, KIF18B,
RAD17, RALBP1, TAF1A, RALGAPA1, SNHG14, ALMS1, ADGRL2, CLIC5, APC, CDH17, EPB41L2, SNRPA1, UBE3C, ZFPM2, KCND2, PRP4K, TNS3, UBA5, DIAPH3, AQP2, LUC7L3, SRSF5, SLC7A7, DUT, SPDL1

Gene list: BRD-K29475348
